Vilanterol_NCI-H2030
Homo sapiens, Harmonizome dataset Tahoe Therapeutics Tahoe 100M Perturbation Atlas

Vilanterol perturbation in NCI-H2030 cell line (Tahoe Therapeutics)

Set type: drug perturbation
Association: gene-drug perturbation associations by differential expression of gene following drug perturbation
Measurement: gene expression by RNA-seq

Increased expression (100):
PM20D1, MT2A, ARIH1, PDE4D, NFAT5, HSP90AB1, RPL23, EIF1, RPS6, AKAP12, RBM39, ZFAND3, ZSWIM6, SLC38A2, HSP90AA1, WAC, RPS12, SMOC1, CNOT1, KTN1, TBC1D8, HNRNPC, HIVEP2, KIF5B, UGCG,
DSCAM, GBE1, NNMT, PUM1, PABPC1, MED13, PUM2, UBR5, PDIA6, RPS8, CSNK1A1, EEF2, NIPBL, RICTOR, TRA2A, RPS19, RPS17, PCBP2, APLP2, RPL37A, CCNL1, ZNF207, TFG, CUL3, GCLC,
INTS6, RPL17-C18orf32, SON, BRD2, ANKRD11, KMT2E, MT1X, SIK3, NCKAP1, RNF145, TOP1, ANKHD1, MLLT10, ASH1L, PRRC2C, ARID4B, NOP58, NUP98, SRSF11, FUS, RAB1A, TPM3, TPD52, GDI2, GLS2,
HERC4, FOXO3, LUC7L3, STAT3, GPBP1, DNAJC5, PAPOLA, SPAG9, KYNU, RPL26, CHD1, TARS1, FXR1, COPA, TSC22D2, SFPQ, STAU1, RPS2, USP36, MKLN1, TERF2IP, EPAS1, EIF5, PDIA3, GOLGA4

Decreased expression (100):
- ROBO2 (roundabout guidance receptor 2)
- GRAMD1B (GRAM domain containing 1B)
- ERO1A (endoplasmic reticulum oxidoreductase 1 alpha)
- THSD4 (thrombospondin type 1 domain containing 4)
- TXNRD1 (thioredoxin reductase 1)
- TM4SF1 (transmembrane 4 L six family member 1)
- DOCK4 (dedicator of cytokinesis 4)
- TFPI2 (tissue factor pathway inhibitor 2)
- CXCL8 (C-X-C motif chemokine ligand 8)
- PYGL (glycogen phosphorylase L)
- TPM4 (tropomyosin 4)
- CMIP (c-Maf inducing protein)
- VIM (vimentin)
- BICC1 (BicC family RNA binding protein 1)
- BABAM2 (BRISC and BRCA1 A complex member 2)
- LDHA (lactate dehydrogenase A)
- HDAC9 (histone deacetylase 9)
- NAV3 (neuron navigator 3)
- ACTG1 (actin gamma 1)
- IMMP2L (inner mitochondrial membrane peptidase subunit 2)
- EGR1 (early growth response 1)
- RAD51B (RAD51 paralog B)
- CAVIN1 (caveolae associated protein 1)
- SVIL (supervillin)
- MAML3 (mastermind like transcriptional coactivator 3)
- ASPH (aspartate beta-hydroxylase)
- S100A6 (S100 calcium binding protein A6)
- SEMA3A (semaphorin 3A)
- DYNC1H1 (dynein cytoplasmic 1 heavy chain 1)
- OSMR (oncostatin M receptor)
- GLIS3 (GLIS family zinc finger 3)
- AK1 (adenylate kinase 1)
- KCNMA1 (potassium calcium-activated channel subfamily M alpha 1)
- IER3 (immediate early response 3)
- CFLAR (CASP8 and FADD like apoptosis regulator)
- NRG1 (neuregulin 1)
- TTC28 (tetratricopeptide repeat domain 28)
- PTMA (prothymosin alpha)
- MYL12A (myosin light chain 12A)
- FGD6 (FYVE, RhoGEF and PH domain containing 6)
- ZBTB20 (zinc finger and BTB domain containing 20)
- EGFR (epidermal growth factor receptor)
- ITGB1 (integrin subunit beta 1)
- DGKD (diacylglycerol kinase delta)
- VDAC1 (voltage dependent anion channel 1)
- KLF7 (KLF transcription factor 7)
- SAMD4A (sterile alpha motif domain containing 4A)
- POTEF (POTE ankyrin domain family member F)
- NEBL (nebulette)
- MTHFD1L (methylenetetrahydrofolate dehydrogenase (NADP+ dependent) 1 like)
- NEGR1 (neuronal growth regulator 1)
- WWOX (WW domain containing oxidoreductase)
- SEMA4B (semaphorin 4B)
- ZMYND8 (zinc finger MYND-type containing 8)
- MAP1B (microtubule associated protein 1B)
- SEPTIN10 (septin 10)
- EXOC4 (exocyst complex component 4)
- ARPC2 (actin related protein 2/3 complex subunit 2)
- SUPT3H (SPT3 homolog, SAGA and STAGA complex component)
- DST (dystonin)
- IGF1R (insulin like growth factor 1 receptor)
- TNFAIP8 (TNF alpha induced protein 8)
- CD44 (CD44 molecule (IN blood group))
- GPRC5A (G protein-coupled receptor class C group 5 member A)
- ARHGEF28 (Rho guanine nucleotide exchange factor 28)
- NPC1 (NPC intracellular cholesterol transporter 1)
- TRIO (trio Rho guanine nucleotide exchange factor)
- MYL12B (myosin light chain 12B)
- LAMC2 (laminin subunit gamma 2)
- FOXP1 (forkhead box P1)
- MARCHF4 (membrane associated ring-CH-type finger 4)
- APP (amyloid beta precursor protein)
- ANXA2 (annexin A2)
- DNMBP (dynamin binding protein)
- RSPO3 (R-spondin 3)
- IGFBP4 (insulin like growth factor binding protein 4)
- ITGA2 (integrin subunit alpha 2)
- KCNQ5 (potassium voltage-gated channel subfamily Q member 5)
- SLC35F3 (solute carrier family 35 member F3)
- FHIT (fragile histidine triad diadenosine triphosphatase)
- SLC38A1 (solute carrier family 38 member 1)
- PTPRM (protein tyrosine phosphatase receptor type M)
- IGF2 (insulin like growth factor 2)
- LRMDA (leucine rich melanocyte differentiation associated)
- PHLDA1 (pleckstrin homology like domain family A member 1)
- TPM1 (tropomyosin 1)
- AGO2 (argonaute RISC catalytic component 2)
- IL6 (interleukin 6)
- NCEH1 (neutral cholesterol ester hydrolase 1)
- CFDP1 (chromatin remodeling protein CFDP1)
- RIN2 (Ras and Rab interactor 2)
- RASSF8 (Ras association domain family member 8)
- SRGAP1 (SLIT-ROBO Rho GTPase activating protein 1)
- THBS1 (thrombospondin 1)
- NT5E (5'-nucleotidase ecto)
- BMP5 (bone morphogenetic protein 5)
- KLF6 (KLF transcription factor 6)
- ASAP2 (ArfGAP with SH3 domain, ankyrin repeat and PH domain 2)
- MAP3K20 (mitogen-activated protein kinase kinase kinase 20)
- BCAR3 (BCAR3 adaptor protein, NSP family member)
